Set: Ciclopirox_SW 900
Species: Homo sapiens
Database: Harmonizome dataset Tahoe Therapeutics Tahoe 100M Perturbation Atlas
Description: Ciclopirox perturbation in SW 900 cell line (Tahoe Therapeutics)
Set type: drug perturbation
Association: gene-drug perturbation associations by differential expression of gene following drug perturbation
Measurement: gene expression by RNA-seq

Increased expression (100):
GAPDH HMGA2 NAMPT ITGA2 DCBLD2 B2M NRP1 CDH11 CAB39 SEPTIN9 TMEM156 ATP2B1 PDE4D HIF1A ASPH CTNNB1 ANKRD28 GPCPD1 NDRG1 PTBP3 SMOX NRIP1 MT2A MCTP2 GLIS3
LAMC1 OSMR MCL1 HNRNPU EREG PITPNC1 SLTM PLOD2 TTC28 NPC1 ATP13A3 CDCP1 SMAD3 MAP3K5 UBC ETV1 DUSP6 DSCAM AOPEP WWTR1 MBNL1 SPRED1 LTBP1 PHC2 EGFR
YBX3 FNDC3B NPAS2 ZNRF1 HIPK2 SRRM2 HS2ST1 TOP1 MYH9 AREG EFNA5 ATP9A SPRED2 MAP3K9 LIFR RERE AHR RPL37 HNRNPA1 IGFBP3 KMT2E ANGPTL4 SMURF1 APP MAPKAPK2
RPS12 SVIL RASSF8 ITGB5 B4GALT5 NKD1 CAMK1D DENND5B NAP1L1 SMURF2 TPI1 MACF1 PTPN12 SLK SCAF11 PDE8A CTBP2 TPT1 IL6ST ENAH PACSIN2 MTSS1 DDX5 PTK2 ITGA3

Decreased expression (100):
CYP1B1, HSP90B1, HSPA5, PTMA, PTGS2, TMSB10, FN1, CXCL8, SQSTM1, CANX, VCL, POTEF, IFI27, RPL35A, EGR1, POLR2A, GNAS, HSP90AA1, P4HB, RPLP1, FTH1, S100A6, IER3, ENO1, LOC102724023,
TMEM263, KDM3A, KCNQ5, TMSB4X, HDLBP, NRG1, AHNAK, ACTG1, CENPF, TAS2R14, SCD, ATP1B1, CPEB4, TRIO, SYT1, SFRP1, ATF6, RAB7A, SPDYA, LOC112694756, NCOA7, SEPTIN7, CADM1, P4HA1, YBX1,
HSP90AB1, PDIA3, EPS8, YWHAZ, LMAN1, ZSWIM6, RPL38, AEBP2, LGALS1, KCNMA1, ABL2, PFN1, MKI67, ZNF217, MKLN1, SMYD3, TMED9, SEC31A, HELZ, VIM, DLG1, PDIA4, SEC24D, ARID4B, FBXO11,
TPR, MYOF, RBM39, EPRS1, ERO1A, TM4SF1, GOLGB1, GPATCH2L, MAP4K5, ZFP36L1, LCORL, PLIN2, CALU, RPL34, RAB1A, EIF2AK1, HMGB1, TMEM123, ZMYND8, RPS8, WDR45B, ARF4, ERN1, SPAG9, HSPD1
